Organism: Homo sapiens
Source: Enrichr library LINCS L1000 Chem Pert
Set type: genes differentially expressed after treatment with a drug or compound
Resource: https://clue.io/

Up-regulated or higher (119):
AMFR, PAX6, LAMP3, OS9, IFITM1, CCN2, NCAM1, LRBA, RPS4Y1, SORD, STAT1, CASP7, ACADVL, CPM, QDPR, PFKM, MAOA, LCN2, TFPI2, GSTP1, HLA-C, TYROBP, HCAR3, ITGB5, CDKN1A,
ODC1, R3HDM4, FOSB, G0S2, VTCN1, FABP4, XAF1, CXCL1, POLR2E, CD47, COL6A1, STC1, PLVAP, XPNPEP1, GSN, PRKACB, ATP5F1D, FCER1G, ID1, METRN, CLEC2B, TMEM259, NUCB1, TCTA, COPZ1,
TENT5A, ADK, HSD17B11, AQP1, ETS1, OLFM4, MX1, FHL1, ALDH1A3, GPX3, KDM5D, C1QTNF3, TGFBI, ECM1, MBOAT7, CXCL8, LYN, CSF2RB, ISYNA1, MXI1, RASA4, GNB5, HLA-DPB1, SDC2, GNS,
CAV2, POLR2J, EMP1, SFRP1, HLA-DQB1, CAMP, IFITM3, SERPING1, PSMB9, MSX1, MYDGF, IFITM2, BAG1, WSB1, PRAF2, GNG10, EIF5A, UBE2E3, DCTD, IFT57, SSR4, TCTN1, PLA2G2A, MBNL2, FN1,
MAN2B1, ALDH5A1, HLA-DQA1, RTN1, IFI27, MSN, ANXA11, CLTB, ALDH2, IL13RA2, GPX1, CD302, SNAP25, ISG15, TTC3, FCGR3B, COL5A2, BSG, IKZF1

Down-regulated or lower (137):
MKKS TM4SF1 MCM10 JMJD6 FOXJ3 IGF1R C6orf62 CRNKL1 TBL1X NOL11 ABCF3 PTGER2 NXT1 KCNK1 CDK7 PDGFC PSD3 PSCA C2CD5 PANK2 NGDN ISG20L2 KLK6 TBL1XR1 TOX3
SNRPB2 GPSM2 PTRH2 SAMD4A ATMIN DDX47 PCLAF GINS1 MELK IMP3 PCNA SPINK1 RPL36AL THBS1 CHORDC1 PSMG2 ADNP DNAJB1 GCH1 IGFBP5 NOP56 HSPA1A MGP MYB ZHX2
BAMBI PARP2 UBE2C TPBG PLIN2 CANT1 RPP38 TNS3 DLK1 CCNF LRIG1 SLC38A1 NEAT1 SORL1 CEBPB HSPA8 CRYBG1 RFC4 XBP1 SMPDL3A MARCKS HACD3 CD24 CLTC PTX3
TUBB2A HSPH1 RRS1 PBX1 RAE1 SERPINB5 TIMM9 ZFP36L2 RNPS1 MRPL15 VEZF1 DNAJA1 SLC38A2 RPP25 PLK1 PDCD10 PATZ1 CSTF1 RNMT SLC24A3 TXLNA TPD52L1 CCNA2 TMX4 GALNT3
SNRPB TACSTD2 IVNS1ABP SEC62 KHDC4 CXCL12 METTL18 NUP62 CEACAM5 NET1 EAPP TSPYL4 CDC42EP3 POLE2 EIF5 GSPT2 PIGC CGRRF1 TSPYL5 AKR1C3 HILPDA LXN TFB2M USP7 AURKA
TOB1 MREG APEX1 DCN TASOR2 SLC30A1 CA12 PNP CCNB2 SOX4 PRP4K CEBPZ

Set: LJP009 MCF7 24H-CGP-60474-0.04
